GSE199606 3 V 4 RICIN MOUSE
Mus musculus, Enrichr library RummaGEO DrugPerturbations 2025

Study: GSE199606
Set type: genes differentially expressed after treatment with a drug or compound
Resource: https://rummageo.com/

Up-regulated or higher (377):
Abcb1b, Abce1, Abitram, Abtb2, Acbd3, Actn1, Adamts4, Aen, Afap1l2, Afg2a, Ahctf1, Akirin2, Alkbh1, Angptl8, Ankrd1, Ankrd17, Areg, Arid5a, Arih2, Asap3, Ash1l, Atf3, Atg16l2, Atp13a3, Bcl10,
Bcl3, Bdkrb1, Birc2, Bmal1, Brix1, Brwd1, Btaf1, Btg1, Bub1, Ca13, Camk2d, Ccdc86, Cdk12, Cdkn1a, Ch25h, Champ1, Cish, Clasp1, Cp, Creb5, Csnk2a2, Ctps1, Ctsb, Cul3, Cxcl16,
Cyld, Cyp7b1, Ddx21, Ddx24, Ddx27, Dido1, Dnaja3, Dnajc11, Dnajc21, Dnajc25, Donson, Dph5, Dtx4, Dusp10, Dusp16, Dzip3, Ears2, Echdc1, Efcab3, Egfr, Egr1, Egr4, Eif2b3, Eif3d, Eif5,
Eif5b, Elf1, Elf3, Epc1, Epha2, Errfi1, Etf1, Fam110b, Fam120b, Fastkd2, Flg, fh, Filip1l, Flrt3, Fos, Fosl2, Foxj3, Fsaf1, Fzd5, Gadd45b, Gadd45g, Gdnf, Gfpt2, Gna13, Gnl2,
Gnl3, Gpatch4, Gpc6, Gprc5d, Gspt1, H1f1, H1f2, H1f4, H2ac4, H3-3B, Hapln3, Haus3, Heatr1, Hephl1, Hif1a, Hivep2, Hk2, Hnrnpm, Hnrnpu, Hpx, Hs6st1, Hsd17b7, Hspa4, Hspa9, Hspbap1,
Hspd1, Ibtk, Ifrd1, Igf2bp2, Ikzf4, Il11, Inka2, Ino80, Ints6, Isg20l2, Itgav, Itih3, Jrk, Klf6, Kpna4, Kri1, Lats1, Lelp1, Leo1, Lif, Tgs1, Litaf, Lratd1, Lrig1, Lrrc41,
Ltv1, Luc7l, Lypla1, Lyst, Map2, Map3k14, Marchf5, Mars2, Mdm2, Mdn1, Med13, Medag, Memo1, Mettl16, METTL2A, Mios, Mrm3, Mrpl15, Mrpl17, Mrpl19, Mrps27, Mrps7, Msr1, Mtnr1b, Mybbp1a,
Naa15, Naa16, Naa25, Naa50, Nabp1, Naif1, Ndufab1, Nek6, Nfil3, Nfkb2, Nfx1, Nhlh1, Nle1, Noc3l, Nol10, Nol11, Myc, Nol8, Nolc1, Nop14, Nop2, Nop58, Npas2, Nr4a3, Nrg1,
Nucleolin, Nudt4, Nup153, Nup50, Nup98, Odc1, Orm1, Osmr, Parp3, Patl1, Pcdh10, Pde12, Pdk4, Pgd, Phlda1, Pign, Pknox1, Plaa, Pnrc1, Pop1, Ppig, Ppm1g, Ppp1r10, Ppp1r15a, Ppp2r2a,
Ppp4r2, Ppp4r3a, Prdm2, Prelid3b, Prmt3, Prmt7, Prpf38b, Psd, Psmd11, Pspc1, Ptcd3, Ptges, Ptp4a1, Ptpn2, Ptrh1, Pum3, Pwp2, Rab3gap2, Rars2, Rbm19, Rbm25, Rbm26, Rbm27, Rbm34, Rbm5,
Rbm6, Rbpj, Rela, Relb, Resf1, Rexo2, Rgs8, Rhbdf2, Rhou, Rlf, Rnd1, Rnd3, Rnf122, Zfp36, Rpl5, Rrn3, Rrp12, Rrp15, Rrp8, Rsl1d1, Sack1g, Sbno2, Sdad1, Sde2, Secisbp2,
Senp2, Serpinb2, Set, Sf3b3, Sfpq, Slc20a1, Slc25a1, Slc25a25, Slc25a3, Slc26a1, Slc39a14, Slc7a11, Slc7a6, Slc7a6os, Smad3, Smndc1, Smyd5, Snrnp40, Socs3, Spmip1, Spon2, Spty2d1, Sqle, Srsf11, Srsf6,
Srxn1, Stat3, Steap4, Stip1, Stx11, Supv3l1, Syndig1, Syt12, Tank, Tasor2, Tbc1d14, Tbl3, Tcerg1, Tent2, Tgif2, Tgm1, Thada, Thbs1, Thoc6, Thumpd1, Tial1, Timp1, Tnfaip3, Tnfrsf10b, Tnfrsf12a,
Tnfrsf9, Tnfsf15, Top1, Tpr, Traf1, Traf2, Trib1, Trp53bp1, Tsr1, Tut1, Txlng, Txndc11, Txnrd1, Ubap1, Uchl3, Urb1, Urb2, Usp24, Usp38, Usp7, Utp18, Utp20, Uts2r, Vmp1, Wdr26,
Wdr4, Wdr43, Wdr5, Wdr74, Wdr75, Wdr77, Wsb1, Xpo5, Ythdc1, Ythdf2, Ythdf3, Zbtb17, Zbtb21, Zbtb24, Zc2hc1b, Zc3h7a, Zfp263, Zfp507, Zfp593, Zfp827, Zhx2, Zmynd15, Zmynd19, Znhit6, Zscan22,
Zswim4, Zswim6

Down-regulated or lower (1663):
2510039O18Rik, 4833439L19Rik, 6430548M08Rik, Aatk, Abcd1, Abcg1, Abhd12, Abhd16a, Abhd17a, Abhd4, Abi3bp, Abl1, Abr, Abtb1, Acaa1a, Acap3, Ackr2, Acot6, Acot7, Acox3, Actr8, Acvr2b, Acy3, Adam19, Adam22,
Adamts10, Adamts8, Adamtsl5, Adarb1, Adcy2, Adcy5, Adcy6, Adcy8, Adcy9, Adgra2, Adgre5, Adgrg1, Adgrl1, Adgrl3, ADH1C, Adi1, Adipor1, Adra1d, Adrb1, Afap1l1, Aga, Agap1, Agap3, Agbl5, Ager,
Agfg2, Ago1, Agpat4, Agrn, Agtrap, Ak8, Akt1, Alad, Alas1, Aldh9a1, Aldoc, Alkbh5, Alox12, Alox5, Amdhd2, Amz1, Anapc11, Anapc2, Ang, Angpt2, Angptl2, Ankmy2, Ankrd12, Ankrd13a, Ankrd40,
Ankrd44, Ankrd63, Ankrd9, Anks1, Anpep, Antkmt, Antxr1, Anxa11, Anxa6, Ap3m2, Apbb1, Apcdd1, Aph1a, Aplp2, App, Appl2, Arf3, Arf5, Por, Arhgap21, Arhgap32, Arhgap33, Arhgef10, Arhgef11, Arhgef15,
Arhgef16, Arhgef17, Arhgef2, Arhgef25, Arid4a, Arl10, Arl11, Arl6ip1, Arpc1a, Arsb, Arvcf, Asap1, Ascl1, Asgr2, Astn2, Atg9a, Atn1, Atoh8, Atosb, Atp13a2, Atp1b1, Atp2a3, Atp2b1, Atp2b2, Atp6v0d2,
Atp6v0e2, Atp6v1b1, Atp6v1c2, Atp7b, Atp9a, Atpaf1, Atxn7l1, Atxn7l3, Axin2, Axl, B3galt4, B3gnt7, B4galt2, B4galt4, B4gat1, Babam1, Bag6, Bahcc1, Baiap3, Bbof1, Bbs9, Bcam, Bcan, Bcas3, Bcl2l2,
Bcl9l, Bcorl1, Bdh2, Bex2, Bhlhe41, Bmf, Bmp1, Bmp3, Bmp4, Bmp6, Bpifa3, Brd3, Brd9, Bst1, Btbd3, Btbd6, C1qtnf1, C2cd2l, Cacna1c, Cacng3, Cadm1, Calcoco1, Calm3, Camk1, Camk2g,
Camk2n1, Camkk1, Camta1, Camta2, Cant1, Capn1, Capn10, Capn2, Capns1, Capzb, Card10, Card9, Carmil1, Caskin2, Castor1, Cavin1, Cbx2, Cbx6, Cbx7, Cbx8, Cc2d2a, Ccbe1, Ccdc14, Ccdc141, Ccdc8,
Ccdc85c, Ccdc92, Ccl17, Ccnd3, Ccndbp1, Ccni, Ccnj, Ccny, Ccs, Cd99l2, Cdc42bpa, Cdc42bpg, Cdc42ep5, Cdca7l, Cdh13, Cdh16, Cdh4, Cdh5, Cdipt, Cdk16, Cdk2, Cdk6, Cdkn1b, Cdr2l, Cds2,
Cdyl, Cebpa, Celsr2, Cenpb, Cep164, Cep250, Cers1, Cers4, Cfap20dc, Cfap68, Chd5, Chn1, Chpf2, Chst1, Chst12, Chst2, Chst8, Chsy1, Ciart, Cited2, Cldn1, Clec16a, Clec7a, Clic5, Clip2,
Clmn, Cln6, Clstn1, Clstn2, Cmtm4, Cndp2, Cnksr3, Cnn2, Cnnm3, Cnot10, Cnppd1, Col23a1, Col4a3, Col4a4, Col4a5, Col6a1, Colgalt1, Colgalt2, Cops7a, Coro1b, Coro6, Cox17, Cpeb1, Cpne5, Cpsf4,
Cpt1a, Cpz, Cracd, Cracr2a, Cracr2b, Cradd, Crim1, Crip2, Crtap, Cry2, Cryl1, Crym, Csf1r, Csnk1e, Csnk1g2, Csrp1, Cst8, Cstpp1, Ctbp2, Ctdsp1, Ctdsp2, Ctdspl, Ctnnd2, Ctsa, Ctsf,
Ctxnd1, Cuedc1, Cul9, Cux2, Cx3cl1, Cyb5r3, Cybrd1, Cpn1, Cyp27a1, CYP2F1, Cyp39a1, Cyp4v3, Cys1, Cyth3, D630045J12Rik, Daam2, Dab2ip, Dach1, Dact1, Dact3, Dag1, Dapk2, Dbp, Dcaf12, Dcp1b,
Dcxr, Ddhd1, Ddrgk1, Decr2, Def8, Dennd2a, Dgcr2, Dgkq, Dgkz, Dhtkd1, Dhx57, Dip2a, Dipk1b, Dixdc1, Dll4, Dmpk, Dmwd, Dmxl2, Dnaaf2, Dnai7, Dnajc14, Dnajc4, Dnal4, Dnm1, Dnmbp,
Doc2a, Dock5, Dock6, Dok4, Dolpp1, Gpt, Dpysl2, Dram1, Dtd2, Dtx3, Dusp18, Dusp22, Dusp28, Dynll2, Dyrk1b, Dyrk2, E2f1, E2f2, Ebpl, Ecm1, Edn3, Ednrb, Eef2k, Efs, Egfl6,
Egfl7, Egflam, Ehd2, Ehd4, Eid2b, Eif4ebp1, Eif4ebp2, Elapor1, Elapor2, Elf5, Elfn1, Elovl1, Emc10, Emc9, Eml1, Enpep, Entrep3, Epas1, Hlf, Epb41l2, Epb41l4b, Epha1, Ephb4, Ephx1, Epn2, Epop,
Epor, Erbb2, Erg, Ergic3, Erln, Ermp1, Etv1, Etv5, Eva1b, Evc, Evi5l, Evpl, Exd2, Exoc3l, Exoc7, Exosc5, Ext2, Extl3, F2r, F7, Fabp1, Faim2, Fam117a, Fam117b, Fam13a,
Fam171a1, Fam171a2, Fam174b, Fam178b, Fam184a, Fam20b, Fam219a, Fam234a, Fam241b, Fam3a, Fam53b, Fam76a, Fam89b, Fam98c, Fancc, Fat4, Fbh1, Fbln5, Fbp1, Fbxl16, Fbxl20, Fbxo10, Fbxo21, Fbxo32, Fbxo36,
Fcgrt, Fes, Fez2, Fga, Fgd1, Fgf1, Fgfr1, Fgfr2, Fgfr3, Fgfr4, Fhip1b, Fhod1, Fibin, Fignl2, Fkbp10, Fkbp9, Flcn, Flot2, Flt3l, Flt4, Fmnl3, Fmo2, Fmo3, Fmo4, Fmo5,
Foxa2, Foxf2, Foxj2, Foxk1, Foxn3, Foxo4, Fpr1, Fpr2, Frat1, Frmd4a, Frmd8, Frmpd1, Frs3, Fry, Fstl4, Fto, Fubp3, Fuca1, Fxyd1, Fyco1, Fzd2, Fzd6, Fzd7, Fzd8, Gabre,
Gal3st1, Galk1, Galnt18, Galnt2, Galnt4, Garin5a, Gas1, Gas6, Gata3, Gata5, Gatc, Gba2, Gbgt1, Gdi1, Gfra1, Ggcx, Ggta1, Galt, Gid4, Gins4, Gipc3, Git1, Git2, Gjd3, Gk5, Glb1,
Gli2, Glis2, Glmp, Glp1r, Glt8d2, Gltp, Glud1, Gmpr, Gna11, Gnai2, Gnao1, Gnb2, Gne, Gnmt, Gorasp1, Gpam, Gpat4, Gpr108, Gpr137b, Gpr155, Gpr162, Gprc5b, Gpsm1, Gramd1c, Gramd2a,
Grb7, Grem2, Gria3, Grid1, Grm4, Grn, Grtp1, Gsg1l, Gsn, Gtf2i, Gtf3c1, Gusb, H2az2, H6pd, Hacd3, Haghl, Havcr2, Hdac11, Hdac6, Hdac7, Heatr5b, Hebp1, Hectd3, Hectd4, Heg1,
Hepacam, Herpud1, Hes2, Hes6, Hes7, Hexd, Hey1, Hgfac, Hhex, Hhip, HLA-DMA, Hlx, Hmcn1, Hmgcs2, Hmgn2, Hnf1b, Hnrnpl, Hnrnpul2, Hoga1, Homer3, Hook2, Hoxa3, Hoxa5, Hoxa7, Hoxb2,
Hoxb4, Hoxb5, Hpcal4, Hr, Hrh3, Hs3st1, Hsd17b11, Hsd17b4, Hsdl1, Htr2c, Hunk, Hykk, Iah1, Idh2, Ids, Iffo1, Ifitm10, Ift27, Ift46, Igfbp5, Igsf3, Il18, Il1rl2, Ilk, Impdh1,
Inmt, Ino80e, Inpp4a, Inpp5a, Inpp5b, Inpp5e, Inpp5k, Insyn2a, Ints6l, Ip6k1, Ipo13, Iqsec1, Iqsec2, Irs1, Irx2, Irx3, Irx5, Islr, Ism1, Itga8, Itgax, Itgb5, Bri3, Itm2c, Itpkb, Itpripl1,
Itpripl2, Ivd, Jag2, Jmjd8, Jup, Kank2, Kash5, Kat14, Kazald1, Kbtbd13, Kcna3, Kcnc3, Kcnd3, Kcnh2, Elk3, Kcnk12, Kcnk2, Kcnk6, Kcnn2, Kcnn3, Kcnq1, Kcp, Kctd12, Kctd7, Kdm1b,
Kdr, Khdrbs1, Khk, KIAA1958, Kidins220, Kif13a, Kif1c, Kif26a, Kif26b, Kif3c, Kifbp, Kifc2, Kifc3, Klc1, Klf11, Klf13, Klf15, Klf2, Klhdc3, Klhdc8b, Klhl21, Klhl23, Klhl24, Klhl3, Klhl42,
Klk13, Kpna7, Kremen1, Krtcap3, Lama3, Lamb3, Lamc1, Lancl1, Large2, Layn, Lbh, Ldaf1, Ldb1, Ldlrad3, Leprot, Lfng, Lgi3, Lhfpl1, Lifr, Limch1, Lipa, Tbx1, Lmntd1, Lmo2, Loxl3,
Lpar3, Lpcat1, Lrig3, Lrp2, Lrp4, Lrp5, Lrrc17, Lrrc31, Lrrc56, Lrrc75a, Lrrc75b, Lrrk1, Lrsam1, Ltbp1, Ltbp3, Ltbp4, Lxn, Lztr1, Mab21l4, Maco1, Macroh2a2, Maf1, Magee1, Mageh1, Mamdc2,
Maml3, Mamld1, Man1c1, Man2b1, Man2b2, Mansc1, Map3k11, Map3k12, Map3k21, Map3k3, Map3k9, Mapk3, Mapk8ip1, Mapre2, Mapt, Marchf8, Marveld1, Mat2b, Matn4, Mavs, Mbd2, Mbd5, Mcemp1, Mcoln1, Med22,
Megf6, Megf8, Mepce, Mertk, Mettl21a, Mex3b, Mex3d, Mfap3l, Mfap4, Mfng, Mfsd1, Mfsd12, Mfsd2a, Mfsd6, Mgat4b, Mib2, Mid1ip1, Midn, Mindy1, Mink1, Mip, Misp3, Mkrn1, Mlana, Mlc1,
Mllt6, Mmp11, Mmp15, Mmp28, Mmrn2, Mnt, Mocs1, Mgat1, Morn4, Mpdu1, Mpst, Mpv17l, Mpv17l2, Mrc1, Mrm2, Mroh1, Mroh2a, Ms4a8a, Msi2, Msl1, Mtch1, Mtcl1, Mtcl2, Mtfr1l, Mtss1,
Mtss2, Mturn, Muc1, Mvb12b, Mxd4, Mxi1, Mxra8, Myadm, Myh7, Mylk, Myo1f, Myo1h, Myo7a, Myorg, Naaa, Naga, Nagk, Naglu, Nagpa, Nalf2, Nanos1, Napsa, Narf, Natd1, Nav1,
Nav2, Naxe, Ncapd3, Ncbp2as2, Nck2, Ncstn, Nde1, Ndn, Ndrg2, Ndst1, Ndst2, Nelfcd, Nes, Net1, Neurl1a, Nfatc4, Nfe2l1, Nfia, Nfic, Nfix, Nfs1, Ngef, Nherf2, Nhsl1, Nipa1,
Nisch, Nit2, Nkain1, Nkd2, Nkiras2, Nkx2-1, Nlrx1, Nme9, Nnt, Nol4l, Nosip, Notch4, Notum, Nox1, Nox4, Npc1, Npnt, Npr2, Nptx1, Npy1r, Nr1d1, Nr1d2, Nr1h2, Nr1i2, Nr2f2,
Nrep, Nrn1, Nrp2, Nrtn, Nrxn2, Nt5dc2, Nt5e, Ntn3, Ntn4, Nuak1, Nudcd3, Nudt16l1, Numbl, Nynrin, Oaz1, Oaz2, Odf2, Olfm1, Olfml2a, Olr1, Oplah, Os9, Osbpl2, Osbpl6, Ostm1,
Otulinl, Ovol2, P2rx1, P2rx4, P2rx7, P2ry14, P3h2, P3h3, P4htm, Pabir2, Pabpc4l, Pacs1, Pacs2, Pak1ip1, Pald1, Palm, Paqr4, Paqr6, Paqr7, Parva, Parvb, Patz1, Pcdh1, Pcdh19, Pcdhac2,
Pcdhga11, Pcdhgc3, Pcolce2, Pcp4l1, Pcyox1, Pde3a, Pde4a, Pde8b, Pdgfa, Pdgfrb, Pdxk, Pdzd2, Pdzk1ip1, Pecam1, Peds1, Peli2, Pelo, Per2, Per3, Pex19, Pex26, Pgap2, Pgap4, Pgap6, Pgm2l1,
Pgm5, Phactr1, Phactr2, Pheta1, Phf1, Phf20, Phf24, Phka2, Phlpp1, Phlpp2, Phpt1, Pias3, Pid1, Piezo2, Pigb, Pigs, Pik3ip1, Pik3r2, Pik3r6, Pilra, Pink1, Pip4k2b, Pip4k2c, Pip4p1, Pip5k1c,
Pipox, Pitpna, Pitpnm3, Pkig, Pla2g15, Plac9, Plbd2, Plcb3, Plce1, Plcl1, Pld2, Pld3, Plekha1, Plekha6, Plekha7, Plekhd1, Plekhg5, Plekhh3, Plet1, Plin3, Plk5, Plp2, Plpp1, Plpp7, Pls1,
Pltp, Plvap, Plxdc1, Plxdc2, Pmm1, Pnkd, Pnpla5, Pnpla6, Pnpla7, Podxl, Poglut3, Polr3gl, Pomgnt2, Pomk, Porcn, Pou6f1, Ppm1l, Ppm1m, Ppp1r12c, Ppp1r14a, Ppp1r14c, Ppp1r1b, Ppp1r26, Ppp1r9b, Ppp2r5d,
Ppp3r1, Ppt1, Ppt2, Pradc1, Prdm1, Prdm16, Prdm6, Prelid1, Prelp, Prep, Prickle1, Prkag1, Prkch, Prkcz, Pkd1, Prkd2, Prmt2, Prmt8, Prnp, Prob1, Prr12, Prr18, Prr3, Prr33, Prrc2b,
Prrg3, Prrt2, Cap1, Prss8, Pskh1, Ptch1, Pten, Ptger2, Ptgfr, Ptgfrn, Ptgis, Ptgs1, Ptk7, Ptms, Ptov1, Ptpn13, Ptpn3, Ptprf, Ptprm, Pwwp2b, Pwwp3a, Pxdn, Pxmp2, Pxmp4, Pxylp1, Tns1,
Pygo1, Pygo2, Qdpr, Qpct, Qpctl, Qsox2, R3hdm4, Rab11fip5, Rab12, Rab17, Rab19, Rab1b, Rab34, Rab3a, Rab3d, Rab44, Rab5c, Rab6b, Rac3, Ralbp1, Rap1gap, Rap2a, Rapgef3, Rara, Rarg,
Rasd2, Rasgrf2, Rasl10a, Rassf3, Rbbp8nl, Rbfa, Rbl2, Rbms2, Rbp1, Rbpjl, Rcan3, Rcn2, Rcn3, Rcor3, Reck, Reep1, Rem2, Reps2, Rere, Rerg, Retreg2, Rfng, Rfxap, Rgl2, Rgmb,
Rgs11, Rgs12, Rgs3, Rgs6, Rgs7bp, Rgs9, Rhebl1, Rilp, Rims3, Rassf4, Ripor1, Ripply3, Rmc1, Rmnd5b, Rnase4, Rnf130, Rnf144b, Rnf145, Rnf150, Rnf167, Rnf208, Rnf215, Rnf43, Rnf5, Rnpepl1,
Robo2, Robo4, Rom1, Ror2, Ror1, Ros1, Rpl10, Rps6ka1, Rps6ka2, Rps6ka4, Rreb1, Rsad1, Rsrp1, Rtl1, Rtl5, Rtn1, Rtn4rl1, Rtp3, Rufy2, Rufy4, Runx2, Rusc2, Rxra, Ryr3, Sall2, Samd10,
Scarf1, Scn5a, Scnn1a, Scnn1g, Scrn1, Scube1, Scube2, Sdc1, Sec14l3, Sec16b, Sec31b, Selenoh, Sema3b, Sema4g, Sema6a, Sema6c, Sema6d, Septin3, Septin4, Serinc5, Serpina7, Sertad3, Setd1b, Setd3, Setd7,
Sft2d2, Sfta2, Sftpb, Sftpc, Sfxn2, Sfxn3, Sgcb, Sgip1, Sgpp2, Sgsh, Sh3bp4, Sh3d19, Sh3gl2, Sh3tc1, Sh3yl1, Shank2, Shcbp1l, Shisa2, Shisa7, Siae, Sipa1l1, Sipa1l2, Sirpa, Sirt2, Six4,
Ski, Skida1, Slc10a5, Slc10a7, Slc12a5, Slc13a4, Slc15a1, Slc16a11, Slc16a12, Slc16a2, Slc16a7, Slc17a5, Slc18a1, Dda1, Slc22a17, Slc22a8, Slc23a2, Slc24a4, Slc25a10, Slc25a11, Slc25a15, Slc25a23, Slc25a29, Slc26a11, Slc27a3,
Slc27a6, Slc2a8, Slc34a2, Slc35e3, Slc35f3, Slc35f6, Slc36a4, Slc37a1, Slc38a10, Slc38a5, Slc38a7, Slc39a13, Slc39a2, Slc39a3, Slc39a4, Slc44a2, Slc44a3, Slc46a3, Slc48a1, Slc49a4, Slc4a2, Slc4a3, Slc4a5, Slc50a1, Slc52a3,
Slc5a6, Slc66a3, Slc6a15, Slc6a4, Slc6a6, Slc6a9, Slc7a10, Slc7a2, Slc7a4, Slc8a3, Slc9a2, Slc9a4, Slc9d1, Slco2a1, Slit2, Smad6, Smad7, Smad9, Smarca2, Smarcc2, Smarcd1, Smarcd2, Smarcd3, Smim1, Smim14,
Smo, Smpd2, Smpdl3b, Smtnl2, Snai2, Snapin, Sncb, Snrpn, Snx21, Snx22, Snx25, Snx32, Soat1, Sord, Sort1, Sos2, Sox11, Sox12, Sox13, Sox17, Sox5, Sox7, Sparc, Spata24, Spata2l,
Specc1l, Spindoc, Spint1, Spmip6, Spmip8, Spns1, Spns2, Spock2, Spop, Spred2, Spryd3, Sptbn2, Srd5a3, Add1, Srgap1, Sri, Srpra, Ssbp4, Sspn, St3gal2, St6galnac2, St6galnac4, St6galnac6, St8sia2, Star,
Stard10, Stard3nl, Stard8, Stat6, Stbd1, Stc1, Steap3, Stim1, Stimate, Ston1, Strc, Stx2, Stxbp1, Sumf1, Susd4, Svep1, Syde1, Syde2, Syngr1, Synj2, Synm, Tacc1, Tacc2, Tacr1, Tamalin,
Tanc1, Tango2, Taok2, Tbc1d13, Tbc1d16, Tbc1d22a, Tbc1d2b, Tbc1d30, Tbc1d9b, Tbcd, Tbcel, Tbkbp1, Tbp, Tbx2, Tbx3, Tbx4, Tbxas1, Tcea3, Tcf21, Tcf3, Tcf7l1, Tcf7l2, Tcp11, Tdrp, Tead2,
Tead4, Tecr, Tef, Tesmin, Tet1, Tet2, Tet3, Tex11, Tex264, Tfdp2, Tgfa, Tgfb1i1, Tgfbr3, Tgfbrap1, Thap11, Thap3, Thbd, Thbs3, Them6, Thra, Thsd1, Tie1, Tigar, Timp2, Tincr,
Tle2, Tle5, Tln1, Tln2, Tlnrd1, Tlr8, Tm6sf1, Tm7sf3, Tm9sf1, Tmbim6, Tmc4, Tmcc2, Tmcc3, Tmed4, Tmem106c, Tmem109, Tmem117, Tmem119, Tmem121b, Tmem129, Tmem132c, Tmem132d, Tmem14a, Tmem150a, Tmem150b,
Tmem163, Tmem164, Tmem170, Tmem19, Tmem200b, Tmem201, Tmem203, Tmem204, Tmem221, Tmem234, Tmem242, Tmem245, Tmem25, Tmem254, Tmem276, Tmem35b, Tmem41a, Tmem50a, Tmem50b, Tmem59, Tmem63b, Tmem8b, Tmem9, Tmem94, Tmod1,
Tmppe, Tmprss4, Tmtc1, Tmub2, Tnfrsf19, Tnfrsf21, Tnfsf10, Tnfsf12, Tnfsf13, Tnik, Tnn, Tnrc18, Tnrc6c, Tns2, Tns3, Tnxb, Tob2, TP53BP2, Tpcn1, Tpp1, Tpra1, Tram1l1, Trappc6a, Trerf1, Trib3,
Tril, Trim2, Trim35, Trim41, Trim62, Trip10, Trpm4, Trpv4, Tsc2, Tshz3, Tspan13, Tspan15, Tspan17, Tspan2, Tspan3, Tspan4, Tspan7, Tspan9, Ttc28, Ttc38, Ttc5, Ttc7b, Ttl, Ttyh3, Tuba8,
Tubb1, Tubb4a, Tulp4, Txnrd3, Tysnd1, Uap1l1, Ubald1, Ubald2, Ube2q1, Ubl7, Ubr2, Ucn, Uhmk1, Unc119, Upk1a, Uri1, Usf1, Usf2, Ush1g, Usp50, Uts2, Vamp2, Vamp5, Vangl2, Vapb,
Vasn, Vdr, Vegfd, Vldlr, Vmac, Vpreb3, Vps26b, Vps39, Vsig10, Vsnl1, Vstm2a, Wasf3, Washc1, Wbp1, Wbp2, Wdfy3, Wdr54, Wdr6, Wdr62, Wdr7, Wdr81, Wdr83, Wdsub1, Wdtc1, Wee1,
Wipf3, Wipi1, Wnt10b, Wnt3a, Wnt9a, Wrnip1, Wscd1, Wwc2, Xkr8, XNDC1N, Xpnpep2, Xpr1, Xrcc3, Xylt2, Yif1b, Yipf2, Ypel3, Zbtb14, Zbtb4, Zbtb42, Zbtb47, Zbtb7a, Zbtb8a, Zc3h7b, Zcchc8,
Zdhhc4, Zdhhc8, Zdhhc9, Zfhx3, Zfp112, Zfp316, Zfp319, Zfp385a, Zfp385b, Zfp467, Zfp503, Zfp512b, Zfp523, Zfp526, Zfp579, Zfp629, Zfp652, Zfp687, Zfp69, Zfp706, Zfp710, Zfp90, Zfta, Zfyve21, Zkscan4,
ZNF205, ZNF358, ZNF362, ZNF395, ZNF707, ZNF791, Zpld1, Zyx
